Set: canadine-2818
Species: Homo sapiens
Database: Harmonizome dataset CMAP Signatures of Differentially Expressed Genes for Small Molecules
Set type: small molecule perturbation
Association: gene-small molecule associations by differential expression of gene following small molecule perturbation
Measurement: gene expression by microarray

Increased expression (99):
DGCR8, MRTFA, GFUS, GPD2, CST6, GRIP2, HEG1, B3GNT3, TMC6, RARA, RELB, SLC48A1, JMJD4, LSR, EPN2, CASP1, POPDC3, ADAP2, LINC03124, IFT27, IL11, EVPL, CYP2C8, ALCAM, PLEKHS1,
FZD1, CRIP1, CAMK1D, ZNF34, PEX16, DTX2, ASIC1, COL19A1, NEFM, CDC14A, CORO7, CPA4, BMP4, KCNA3, NUDT18, GHRHR, IL12RB1, SIRT5, NTF3, CHRNA3, SZT2, HADHA, SPRR1B, VIM, ARHGEF10,
MAFB, PLIN2, LLPH, PLCD1, NR4A1, SUN1, UNC93B1, CDH11, ARTN, CAVIN1, TBX19, ONECUT2, UBXN6, SGK2, PLAGL1, ABCB9, ZFP36L2, GPER1, SLC2A1, CD8A, ZNF3, MGAT2, CAPN9, GAB1, PLAU,
ARID3B, SBF1, BAHCC1, NUDT7, RPS6KA2, TK2, WSCD1, DOK4, PRAMEF11, PAPPA, KIF24, OGFR, LILRA2, RNF19B, HGF, TAPBP, MIR9-1HG, XYLB, SMTN, ICOSLG, POMT2, PLTP, PLPPR2, APOA4

Decreased expression (97):
- ACSF2 (acyl-CoA synthetase family member 2)
- ADGRE5 (adhesion G protein-coupled receptor E5)
- APBB3 (amyloid beta precursor protein binding family B member 3)
- ASAP1-IT1 (ASAP1 intronic transcript 1)
- ATG16L1 (autophagy related 16 like 1)
- AUTS2 (activator of transcription and developmental regulator AUTS2)
- BATF (basic leucine zipper ATF-like transcription factor)
- C1orf159 (chromosome 1 open reading frame 159)
- C1QB (complement C1q B chain)
- CAMK1 (calcium/calmodulin dependent protein kinase I)
- CAPRIN2 (caprin family member 2)
- CHST8 (carbohydrate sulfotransferase 8)
- CLGN (calmegin)
- COPZ2 (coat protein complex I subunit zeta 2)
- CXADR (CXADR cell adhesion molecule)
- CYP1A1 (cytochrome P450 family 1 subfamily A member 1)
- DNALI1 (dynein axonemal light intermediate chain 1)
- EEF2KMT (eukaryotic elongation factor 2 lysine methyltransferase)
- EML4 (EMAP like 4)
- ENTREP1 (endosomal transmembrane epsin interactor 1)
- FAM174C (family with sequence similarity 174 member C)
- FAM184A (family with sequence similarity 184 member A)
- FBRS (fibrosin)
- FBXO46 (F-box protein 46)
- FGF23 (fibroblast growth factor 23)
- FGGY (FGGY carbohydrate kinase domain containing)
- FMOD (fibromodulin)
- GALNT12 (polypeptide N-acetylgalactosaminyltransferase 12)
- GAMT (guanidinoacetate N-methyltransferase)
- GAS2 (growth arrest specific 2)
- GATA4 (GATA binding protein 4)
- GPR22 (G protein-coupled receptor 22)
- GTF2A1 (general transcription factor IIA subunit 1)
- H1-3 (H1.3 linker histone, cluster member)
- H1-4 (H1.4 linker histone, cluster member)
- HIRA (histone cell cycle regulator)
- HPN (hepsin)
- IRF7 (interferon regulatory factor 7)
- KANSL1L (KAT8 regulatory NSL complex subunit 1 like)
- KCNN2 (potassium calcium-activated channel subfamily N member 2)
- KRI1 (KRI1 homolog)
- LMO2 (LIM domain only 2)
- LRRC61 (leucine rich repeat containing 61)
- LY6G6C (lymphocyte antigen 6 family member G6C)
- LYPD1 (LY6/PLAUR domain containing 1)
- MGC12488
- MICAL1 (microtubule associated monooxygenase, calponin and LIM domain containing 1)
- MICOS10P1 (MICOS10 pseudogene 1)
- MOBP (myelin associated oligodendrocyte basic protein)
- MUC3A (mucin 3A, cell surface associated)
- MX1 (MX dynamin like GTPase 1)
- MYO1E (myosin IE)
- NACA2 (nascent polypeptide associated complex subunit alpha 2)
- NDE1 (nudE neurodevelopment protein 1)
- NME5 (NME/NM23 family member 5)
- NOL12 (nucleolar protein 12)
- NRSN2 (neurensin 2)
- ODAD2 (outer dynein arm docking complex subunit 2)
- OTUD3 (OTU deubiquitinase 3)
- OVGP1 (oviductal glycoprotein 1)
- PCDHGB5 (protocadherin gamma subfamily B, 5)
- PCYT2 (phosphate cytidylyltransferase 2, ethanolamine)
- PIM2 (Pim-2 proto-oncogene, serine/threonine kinase)
- PIP5K1A (phosphatidylinositol-4-phosphate 5-kinase type 1 alpha)
- PLEKHA2 (pleckstrin homology domain containing A2)
- PODNL1 (podocan like 1)
- PPT2 (palmitoyl-protein thioesterase 2)
- PRR4 (proline rich 4)
- PRRG2 (proline rich and Gla domain 2)
- PSTPIP2 (proline-serine-threonine phosphatase interacting protein 2)
- RSPH14 (radial spoke head 14 homolog)
- SAYSD1 (SAYSVFN motif domain containing 1)
- SCAMP5 (secretory carrier membrane protein 5)
- SETD1A (SET domain containing 1A, histone lysine methyltransferase)
- SFXN3 (sideroflexin 3)
- SLC16A10 (solute carrier family 16 member 10)
- SLC44A1 (solute carrier family 44 member 1)
- SLC46A3 (solute carrier family 46 member 3)
- SNAI2 (snail family transcriptional repressor 2)
- SP1 (Sp1 transcription factor)
- STON1 (stonin 1)
- SULT4A1 (sulfotransferase family 4A member 1)
- TARP (TCR gamma alternate reading frame protein)
- TBL1Y (transducin beta like 1 Y-linked)
- TGFBR1 (transforming growth factor beta receptor 1)
- TMEM209 (transmembrane protein 209)
- TMEM45A (transmembrane protein 45A)
- TOR4A (torsin family 4 member A)
- ULBP2 (UL16 binding protein 2)
- USB1 (U6 snRNA biogenesis phosphodiesterase 1)
- VAX2 (ventral anterior homeobox 2)
- WNT16 (Wnt family member 16)
- ZNF552 (zinc finger protein 552)
- ZNF696 (zinc finger protein 696)
- ZNF74 (zinc finger protein 74)
- ZNF804A (zinc finger protein 804A)
- ZNF862 (zinc finger protein 862)
